Genes Down-Regulated In The Astrocytes Of R6/2 Mice Vs WT At 2 Month Old GSE124846
Homo sapiens, Enrichr library HDSigDB Human 2021

Study: GSE124846
Set type: gene signatures collected for Huntington's disease research
Resource: https://www.hdinhd.org/

Genes (1371):
MCTP1, DGKB, MN1, DTNB, GRM4, RGS8, ATF6, CASZ1, KCTD16, MXI1, CERCAM, SMAD7, MYO18A, RIN1, SPEG, CACNG3, FLRT3, NAP1L1, MINDY4B, CEP128, ITPKA, VIP, NPTXR, PIP4K2A, TMEM11,
DGKZ, ACTN1, CHST1, MYH10, KRT10, RUNDC3A, ANK1, ATP2A2, LBH, DHCR24, STK26, P4HA1, HPCAL1, RPUSD1, EFCC1, DDX11L8, SERTM2, RERG, DIRAS2, ZCWPW1, CACNA1C, TAC3, TTC39B, PHACTR1, UNC13A,
NECAB2, COL6A2, NMNAT2, REPS2, NGFR, CA12, DCLK1, CAMK1G, SIK1, STARD10, KIAA0753, EGR1, ADAMTS2, SGCA, KCNIP3, KCNH3, CERS1, KCNJ10, FRMPD4, PGR, GPX3, MBP, PARP3, ZNF280B, ELFN1,
HMGCS1, CACNB4, INHBA, TNFRSF10A, PRR18, VAMP1, ASB11, ANKRD63, VGF, PTPRN2, NRIP1, MFAP3L, ADAM23, PPP1R1B, FCHO1, PDZD2, FOXG1, ING2, IMPG1, AP3S1, YWHAH, ZBTB8A, HPF1, SLFN13, RPH3A,
KSR2, DOCK10, KLF16, BMP15, GPHN, NDRG1, VPS50, NEDD4L, OPRK1, LINGO2, GALNTL6, CAMK4, NPR3, LRRC8C, OSGIN1, ANKRD29, HEY1, XK, ACHE, PDE8A, CAMK2N1, STAC2, GIT1, RAP2A, PLEKHA5,
FDFT1, KCNT1, CNTN5, INSYN2A, DNM2, FAM222A, MAP3K12, RGS14, FIBP, PKNOX2, NTRK3, GPCPD1, RXRG, ADAMTS3, GALNT18, TPPP, DUSP14, NSDHL, DOCK4, PLD3, AKAP11, SMPD3, JCAD, HOMER1, TUBA4A,
C4B, IGF2, CYP2J2, SACS, CRTAC1, MAFB, ADGRF5, GPRIN3, CA10, DLG4, FGF9, FCGR2C, GJC3, ARK2C, GABRA4, CNR1, ITGB4, ASIC1, CYLD, GBP1, KDM7A, DNM3, HAPLN1, MPP3, CYFIP2,
TGFBR3, PDE10A, NRGN, CYRIB, EGFL6, SNPH, MMP17, MICOS10, DDN, MOXD1, IL1RAPL2, NPAS4, NLRP10, FXYD3, GGCT, GRM5, ADCY5, RANBP2, MEOX1, RGS9, RPL22, INPP4B, GRIA1, ZNF385B, POU3F1,
GDNF, CHAT, ABCC12, CLDN1, DPF1, SLC9A5, TCERG1L, SCRT1, LGI2, MYRF, FCGR2B, GABRB2, NMD3, IGFBP5, IL33, PVALB, PENK, ARHGAP20, GPR42, ERICH3, DGKG, FAM163B, GBX1, SH2D5, CAMTA1,
PNKD, ACKR2, PIEZO2, ERLIN1, CCNYL1, FOS, PHEX, OSBP2, ZNFX1, RASL10B, PACS2, CACNG2, RRAS, CTTNBP2, KCNAB2, STRN, LCN2, SULF2, RCAN2, HRK, SHC4, GLRA1, TMEM132D, SMIM1, HSP90B2P,
PROX1, ERBB3, LYNX1, OTOF, ARHGAP10, SLC6A6, EGR4, ADD1, FOXO1, PDE2A, THBD, CIT, TIMP1, CALM3, MXRA7, CHGB, PWWP2B, BCL3, RAPGEFL1, NCKAP1, SH3RF2, SGK1, FBXW7, SP7, ROR1,
KCNJ4, KCNJ11, LMTK2, SHISA7, PMEPA1, RGS7BP, CACNB3, PLCXD3, RIDA, GALNT6, SLC4A11, CDHR1, FOXP2, SLMAP, GABRD, IL1RAP, ANKRD50, ST13, ST8SIA6, QRFPR, GBP2, OBSCN, HNRNPD, DAPK1, BSN,
DEPTOR, ZFHX2, PRRT3, DRD1, CNTNAP3C, NR1D1, KCNG4, TTLL11, KLF10, PEX5L, PDE1C, LRRC32, TXNDC9, SYT1, DMKN, MYO5C, SHH, FGF3, MAP6D1, SLC35F3, TTC9, HMGCR, HPCA, THEM6, MAPK8IP1,
RYR2, MAP6, TRIM37, KAZN, ESRRB, TMEM100, ADAMTSL3, YPEL2, AREL1, ZNF382, CHN1, GPR37, SLC7A14, RPGRIP1L, GDPD5, EEF1A2, LHX6, RYR3, CD68, ARHGEF3, CENPQ, ATP2B3, ITGA5, TF, ADRA2B,
SMIM3, EDIL3, APOL3, CDH8, ERBIN, TUBB4A, ACVR1, RAPGEF4, TIAM1, CEMIP, PHYHIP, MGAT5B, RAB40A, RNF150, MAFA, CRH, DDX12P, PPP1R1A, MAP3K13, TIAM2, C2CD2L, ARF3, SLC39A10, UNC5A, RASGRF2,
ELOVL4, PSD3, CELF5, IFRD1, AUTS2, PPARGC1B, TENM2, NOS1, ANKRD34B, LINGO1, TPH2, LARP7, NPAS2, IQSEC3, GPR12, NRG1, EGR2, EFNB3, DMTN, ITGA11, MARK1, JPH1, CIC, HSP90B1, DLG2,
ELAPOR2, ERF, CCDC184, KRT9, KIF5C, OLFM1, ITGAM, IQGAP2, PER1, GPR6, LRRTM1, FUT8, SF3A2, DOC2B, LSS, CA2, ENPP5, SV2B, CAMK2B, ATL2, TOMM70, MCF2, NKX6-2, CACNA2D2, STIM2,
DBNDD2, GBP7, SEMA3E, RBFOX1, HRAS, ENTPD7, LMO7, TNFRSF10B, PCDH7, FNDC9, THSD7A, SLC66A3, FAM78A, ROCK2, DLGAP2, WNK4, IGFBP6, FOSL2, KCNA1, AVIL, HHIP, FANCB, PPP1R9A, COL19A1, AGT,
MBNL2, ARHGAP32, ANKRD33B, CNKSR2, GRIN2A, SBNO1, TGM1, COBL, ERC2, GNA14, SHANK3, TH, RTN4RL1, DUSP6, SPRED2, KCNMA1, SRGAP1, FAM131B, CALB2, PAQR9, UBE2G1, AOX1, MMP16, ACTN2, FIBCD1,
RAB3C, SEC14L1, USP53, NPTX2, GRIA3, TBC1D30, IDO1, IER5L, PACS1, TMEM151A, ROBO2, NAT8B, SPRY1, UPB1, PACSIN1, RELN, UGT8, SHB, RBMS1, SRF, CLSPN, PITPNB, PTK2B, SYNPO2, DUSP26,
SLC25A25, BAZ1A, PCP4L1, TACR3, AKAP9, IGSF8, SPP1, DLX6-AS1, TNFRSF1A, PRICKLE1, UBE2QL1, TDRP, SYNPO, ZNF831, ZDHHC22, FASTKD5, ZMYND8, FAM184B, SH3GL3, ABI2, RTN4, EPOP, TLE1, SPOCK2, DNAJC28,
PPP1R16B, PCSK2, ZMAT4, SLC14A1, THRSP, PITPNM3, TBC1D8, ADRA2C, PITPNM2, PNPLA1, ACE, BHLHE41, SRPK1, SNCA, STAMBP, MICALL1, ZNF365, SIK3, APOL1, YJEFN3, NHSL2, MDM2, SOCS2, AHR, PLA2G3,
BTBD8, ARL4D, PLEKHD1, SNAP25, CCDC92, OPRD1, PTPRD, RGS2, SEZ6L, GPR26, MDGA2, GRIN2B, PCDHGC5, NHP2, MTCL1, GPC3, NPTX1, SYT12, SEPTIN7, ITGA9, CDKN1A, RNF169, OPA1, NRAP, ST18,
CRISPLD1, JPH4, GSDME, GFOD1, RBP4, CHRNA4, PLPPR4, FGF12, RIC8B, TSPOAP1, FHIP2B, ANKRD35, TBC1D4, HBEGF, PRKCI, SERPIND1, BRSK1, ITPR1, TESC, FMNL1, ATP2B2, RAB3B, LRRC8B, DUSP7, COCH,
IRGM, CORO2A, B3GNT2, ABCC8, PRRT1, MTUS2, MADD, HTR4, NEFM, GREM1, GPD1, DRD2, SLC5A7, PRKCZ, RSPO3, DOCK3, DUSP1, ACAP3, MEF2A, EIF4E3, ATP2B1, MCAM, MCHR1, FNBP1, CACNB1,
AGAP3, ARPP21, LRRC10B, STXBP1, OXR1, SLC1A2, ELMOD1, CCL7, EPB41L3, NAT8, SYT7, AGFG2, NETO1, DLGAP4, COX4I2, CRACDL, TGFA, CHRDL1, UTP14C, GAD2, KCTD1, CCNYL3, KCNK13, RNF112, SNCB,
FSTL4, ZBTB7A, INF2, CHGA, CHST15, TNFRSF10D, SEMA7A, OGFRL1, DGKI, CTXN1, RTKN2, TUBG2, POPDC1, PEG10, ARID5A, PPP1R3C, SMAD3, MYO5B, MOBP, AJAP1, NAB1, HPCAL4, SPTBN2, TIPE3, KCNJ2,
PJA2, CDH9, OR2Y1, PDLIM3, ARPP19, CHRM1, ERBB4, MRTFA, RPS6KA5, TRERF1, RASGRP1, SCD, MSANTD3-TMEFF1, SLC35E2A, ANKS1B, GPX6, LGR5, PLCH2, PARM1, SLK, KITLG, GCNT2, CCNO, REM2, LRRTM2,
RAB40B, RIMBP2, GSG1L, CLGN, TTLL7, RARB, SLC35E2B, CBFA2T3, UNC5B, SLC29A4, CFAP92, JSRP1, KRT222, ISYNA1, PPP2R2A, FFAR3, COX6B2, PM20D1, PRRT2, SLC17A6, TMEM121B, UTP14A, AP1AR, APOL2, PSTPIP2,
CYP51A1, GRM7, AKT3, HTR1B, VAT1L, PRKCE, FOSB, NREP, SV2C, TRIB1, GRID1, SERPINB1, KCNQ3, GAD1, ASAP1, VCAN, CLDN11, SMARCD3, SERPINA3, KCNC3, GALNT17, RAB40AL, CPLX1, KCTD17, ESRRG,
OSBPL8, KCNV1, FBXL16, UBALD1, RIMS1, ENO2, PHKA1, IGFBP3, KDM3A, MRPS6, MAP1B, ZSWIM6, LPGAT1, SLC35D3, CHRM4, AGO4, FKBP1C, SLC25A1, CKMT1B, CACNG4, KCNA4, UFSP1, SLC24A2, SPRR1B, CCNG1,
LAMP5, TTC3, SCOC, MYO3B, CHST2, PLXDC1, PCP4, GREM2, HTRA1, C4A, AKAP5, CNTN4, CEP41, DGKH, LRRC7, ARL15, ADAMTSL4, ZFPM1, TIPARP, FAM135B, LZTS3, GRIPAP1, EFNA3, NEFH, ABLIM2,
TSPAN2, SBSN, CABP7, CD4, TMEM278, TMEM229B, NPAS1, SYNGAP1, NKIRAS1, CLSTN2, CACNA1H, VIPR1, ACAN, RAP1GAP2, CYP46A1, CABP1, CPNE4, ARRDC3, CRABP2, HMOX1, AP1S2, CNTNAP2, SLC9A1, CNST, GRIK2,
KCNAB3, NR4A3, ERMN, ST6GALNAC3, RASGEF1A, EPB41L1, CARTPT, JUNB, KCNK9, CDKL5, AMHR2, TLK1, CDK19, SERPINE1, YWHAZ, S100A10, GSK3B, FGF14, CNTNAP1, CPM, SGTB, GPR83, ZBTB11, ADORA2A, KLK6,
KASH5, PRKCA, RHOG, SECISBP2L, RASSF4, RAMP3, HECW1, AVPR1A, OTULINL, MYO1D, SYT6, MAL, SPATA13, RAB6B, ABI3BP, KIAA1210, KCNQ2, GBP5, IPPK, NSF, RTL5, MAS1, SCN1B, PLCB1, PALM,
STYX, DCAF6, SEC14L3, HECW2, SCN4B, TMEM140, RPS6KL1, LHX8, ST3GAL5, ZNF467, PADI2, PHYHIPL, MSMO1, ALOX15B, SLC22A3, LDLRAP1, ADARB2, PRIMA1, GPNMB, ANKRD13B, C1R, GALNT14, NXPH3, EXTL1, GDF10,
ESYT3, BRINP1, KCNIP1, PRKCG, CX3CL1, BMP2, ADPRHL1, ACLY, GUCY1A1, WWP1, PTPN7, PTPRVP, RGS10, ALDH1L2, EBP, PDP1, APP, IFITM10, HLA-DMA, WDR17, DLGAP3, GRIA2, S1PR5, PRKCB, BHLHE40,
MPPED2, KIT, CACNB2, CDH22, P2RY2, MAST3, MYH7B, ASB2, GUCY1B1, DNMT3A, LPO, LDLRAD4, PDE7B, DIO2, TMEFF1, SLX4IP, TRPC6, WNT8B, SLC16A6, TMEM132C, LYNX1-SLURP2, PDPK1, CALN1, RAPGEF2, CAMK1D,
FCGR2A, SCG2, UNC13C, NOL4L, MXD1, PRAG1, ARHGAP27, PRKG2, RPS6KA4, SLC1A5, MARCHF11, ZIC1, B3GALT1, FGF11, MAP1A, COL6A1, KCNIP2, RRAGD, RBMS3, HTR2A, RNF157, PLXNA2, GBP3, CPNE5, TACR1,
S1PR3, ARHGDIB, IGF1, NXPH1, FKBP1A, PHOSPHO1, KLK8, DOK4, SLC24A4, OSBPL6, BCL11B, GBP4, GRIN1, ALDH1A1, LIN7B, SCN2B, SYTL5, RSPO1, KCNS3, DCLK3, HIVEP2, PLPPR1, GAS7, DPP10, ARC,
TUBA8, SLC17A8, CGNL1, INSIG1, BCR, GPR158, RASL11B, CD274, FNIP1, TMEM97, CD38, CACNA2D3, ELOVL6, SLC10A4, ECHDC1, KCNH4, MEGF11, NECAB1, WIPF1, SYT2, GAREM1, PPP4R4, SNTB2, RBFOX3, GNG7,
SEPTIN5, PPP1R14A, RHOBTB2, PPP3CA, CPNE7, TACC1, RAB3IP, PIANP, ANO2, CEBPD, CACNA1E, DESI1, NETO2, DNAJB5, HS3ST2, C4B_2, U2SURP, PGAM2, DOCK5, SGPP2, PNMA8B, ENC1, RAP2B, INPP5J, SORCS1,
RFLNB, SPRR1A, HTR1D, BATF2, CDK5R2, MYH7, APOL4, HCN2, SCN1A, GABRA1, PELI1, AGAP2, CCDC92B, KCNC1, TMOD1, PLEKHA6, FOSL1, SSTR5, LRRN2, RGS11, ARHGAP33, TEX10, CCDC88C, PROKR2, UBTF,
PHF11, DKK2, ZFYVE28, DHCR7, MOCOS, PLPPR5, SEZ6, CKMT1A, ST13P5, STAU2, NCAM2, CCP110, VEGFA, SYNDIG1L, IMP4, AQP4, PARD3, MDGA1, OPCML, LMO3, CD44, PDPK2P, PPP1R7, PBX3, RASGRP2,
ADCY9, HIPK4, KCNJ5, DNAJC2, FBXO32, PLCL1, CRTC1, CELF3, ACVR1C, FAM241A, KCNQ5, SMAP1, RASGRF1, OSBPL3, KCNB1, HR, SRM, MVD, TSHB, CSNK1G1, PHF24, CNTNAP5, CALM2, RGS4, STARD4,
FRMD5, CCNYL2, PI4KA, LDLR, TRH, CPNE9, EPYC, PSD, KCNA2, CA14, INPP5F, LCAT, RAP1GAP, SPOCK3, GPR139, KCTD6, PLEKHG5, SLC6A8, DNM1, OXGR1, LYPD1, ADAM22, BZW1, PIK3C2B, SNRPD3,
SKIL, AKT2, NOPCHAP1, PLP1, SRP19, AJM1, TNIK, HS6ST3, DAGLA, KIRREL3, CNTN3, OGA, RUNX1T1, LZTS1, LITAF, PPP3R1, GPR155, NPY, SLC8A3, DACH1, GPR3, SHROOM2, KIAA1549L, MAPK10, CAP2,
CAP1, ANO3, MYT1L, SACK1D, RASGEF1B, PDYN, HAPLN2, ARG2, SERPINA9, SMIM35, VWA7, HAS3, KIF17, TRAPPC12, TARS3, GRIA4, TRAM1L1, VSNL1, FST, HSPH1, KCND2, PDE1B, PTPN5, EPHA8, SCN8A,
LRIF1, RAB15, ATF3, NRXN3, INKA2, MINK1, LRRK2, EGR3, FA2H, LRP1B, PXDN, ETV1, GASK1B, KLHL2, WSCD2, BAIAP2, IQSEC1, CAMK2A, ELMO1, ELAPOR1, METTL14, NUPR1, PPP2R2C, TNFRSF19, DMP1,
MARK2, NAB2, SLC8A2, SRCIN1, MAPK4, ADM, RASD2, KCNJ6, GNAL, ZNF281, KANK4, TLCD3A, PTHLH, COL14A1, DDIT4L, ARHGEF9, FBLN5, G6PD, PLK5, TPST1, CAMKV, USP16, LPCAT4, PLK2, PTPRN,
PLEKHH1, LAPTM5, IL20RA, MYOM3, VWA1, HS3ST1, TPM1, PAPPA, KANSL1L, SCRN1, LY6E, SEMA3C, NGEF, TOB1, KCNC2, CYP26B1, FBLIM1, KCNH1, TLNRD1, GPR88, SMARCD1, CNTNAP3, DDX11, ST13P4, FDPS,
CPLX2, SYNJ2, STC1, DUSP4, MACROD2, PTCHD4, CA11, AFF3, NEXN, MAL2, TRPC3, CDC42EP3, GDF15, OFD1, LINGO3, CDK17, SIK2, HRH3, MYO1B, PLAU, FSCN1, ANK3, STK32A, PALM2AKAP2, NR4A1,
LMO2, SH3PXD2A, PCBP3, GRIK3, STX1B, SYNE1, NFASC, NACAD, PTPRZ1, TAMALIN, CDH13, TMOD2, PRMT8, KCNK2, SMAP2, ARID3B, ZNF239, CNTNAP3B, SPHKAP, CAMKK2, IGFBP4, KCNAB1, KIAA1217, NPTN, CCDC187,
WIPF3, GRM3, MAP3K14, PPP1R9B, PLXND1, ATXN1, PGBD5, GNB5, ST8SIA3, KALRN, TET3, KCNB2, SENP2, NCKAP1L, RFC5, TMEM38A, CRYBG3, CALM1, SLIT3, MMP19, PTCHD1, JPH3, FAM43A, SLFN11, TMEM63A,
HAPLN4, PFKP, FOXP1, RYR1, SPATA2L, NEURL1, GRM1, CES5A, DLX5, NOVA2, TUBG1, SYT9, ZDHHC14, TNFRSF10C, SQLE, APOD, ARHGEF2, KCNMB4, PLLP, REEP1, SSTR4
